Gene set: GSE182680,GSE182683 10 V 1 DEXAMETHASONE HUMAN
Species: Homo sapiens
Database: Enrichr library RummaGEO DrugPerturbations 2025
Study: GSE182680, GSE182683
Set type: genes differentially expressed after treatment with a drug or compound
Resource: https://rummageo.com/

Up-regulated or higher (1610):
AAGAB, AATF, ABCE1, ABCF1, ABCF3, ABHD14B, ABHD16A, ABHD2, ABHD3, ACADVL, ACIN1, ACLY, ACO2, ACOD1, ACOT7, ACTL6A, ACTN4, ACTR10, ACTR1A, ACTR2, ACTR3, ACY1, ADAMTS17, ADCY8, ADGRL1,
ADH5, ADRM1, ADSS2, AFG3L2, AGBL5, AGPS, AHCY, AHCYL1, AIF1, AIFM1, AIMP2, AK1, AKR1B1, AKR7A2, ALDH16A1, ALDH1B1, ALDH9A1, AMPD2, ANAPC11, ANAPC2, ANGEL1, ANP32A, ANP32B, ANP32E, ANXA7,
AP1B1, AP1G1, AP1S1, AP2B1, AP2M1, AP3S1, APEX1, APEX2, API5, APLP2, APOL3, APP, AQP3, AREL1, ARF4, ARF5, ARFGAP1, ARHGAP11A, ARHGAP19, ARHGAP23, ARHGEF18, ARHGEF5, ARHGEF7, ARL4C, ARL6IP1,
ARMC1, ARMC8, ARPC1A, ARPC3, ARPC5L, ARPP19, ARPP21, ASB1, ASF1A, ATAD3A, ATG4B, ATG5, ATIC, ATP11C, ATP13A3, ATP1B3, ATP5F1A, ATP5F1C, ATP5F1E, ATP5MC1, ATP5MF, ATP5MJ, ATP5PB, ATP5PD, ATP5PF,
ATP6AP1, ATP6AP2, ATP6V0B, ATRN, ATXN10, ATXN1L, ATXN7L3, AURKA, AURKAIP1, AURKB, B4GALT5, BABAM2, BAG2, BAG6, BAHD1, BAIAP2, BAK1, BANF1, BBS4, BCAS2, BCCIP, BCHE, BIRC3, BIRC5, BLM,
BLMH, BLOC1S2, BMERB1, BMF, BMP4, BNIP2, BORA, BRD8, BRIX1, BRK1, BROX, BTBD3, BTF3L4, BTN3A3, BUB1, BUB1B, BUB3, BYSL, C1D, C1QBP, C5orf15, C6orf120, C6orf62, CABLES2, CACYBP,
CALM2, CALM3, CALU, CAMK1D, CAP1, CAPZA1, CAPZA2, CAPZB, CASP3, CASP7, CBFB, CBR1, CBX1, CBX3, CBX6, CCAR1, CCDC124, CCDC22, CCDC50, CCNA2, CCNB1, CCNB1IP1, CCNB2, CCNC, CCNDBP1,
CCNF, CCT3, CCT6A, CCT8, CD164, CD1B, CD1D, CD1E, CD44, CD59, CD81, CDAN1, CDC123, CDC20, CDC23, CDC45, CDC50A, CDCA2, CDCA3, CDCA5, CDCA7, CDCA8, CDIP1, CDK1, CDK4,
CDK8, CDK9, CDKN2C, CDR2, CDV3, CEBPZ, CENPA, CENPB, CENPF, CENPH, CENPVL1, CENPVL2, CENPVL3, CENPW, CEP20, CEP70, CEP76, CES2, CFAP410, CHD7, CHID1, CHMP2A, CHMP4B, CHN1, CHORDC1,
CHRNA3, CHST15, CHTOP, CHURC1, CIAO2A, CIAO2B, CIAPIN1, CIB1, CIRBP, CKAP2L, CKS1B, CKS2, CLASP2, CLCN7, CLDND1, CLPTM1L, CLPX, CLUH, CMSS1, CNOT8, CNPPD1, CNTROB, COA6, COMMD4, COPB1,
COPG2, COPS2, COPS3, COPS4, COPS6, COPS8, COPZ1, COQ8A, COQ9, CORO1B, CORO1C, COX11, COX16, COX5A, COX6C, COX7A2, COX7B, COX7C, COX8A, COXFA4, CPNE1, CPOX, CPSF3, CPVL, CPXM1,
CRABP1, CREBL2, CRK, CRNKL1, CROCC, CRY1, CRYBG1, CRYBG3, CSE1L, CSNK2A2, CSTF2, CSTF3, CTNNAL1, CTNNB1, CTNNBL1, CTR9, CTSA, CUEDC2, CUL1, CUL2, CUL3, CUL4A, CUL5, CUL7, CUTA,
CWC22, CXCR4, CYB561D1, CYB5A, CYB5B, CYCS, CYTH2, DAD1, DARS2, DAXX, DAZAP1, DBF4, DBN1, DBNDD2, DBR1, DCAF11, DCAF12, DCAF13, DCAF6, DCPH1, DCTN1, DDB1, DDIAS, DDOST, DDX1,
DDX27, DDX39B, DDX3X, DDX46, DDX47, DDX49, DEPDC1, DEPDC1B, DGCR2, DHCR24, DHRS11, DHX29, DHX30, DHX32, DHX38, DHX40, DHX8, DHX9, DIAPH1, DKC1, DLAT, DLGAP3, DLGAP4, DLGAP5, DLST,
DMAC1, DNAAF5, DNAJB11, DNAJC11, DNAJC15, DNAJC5, DNAJC6, DNAJC7, DNAJC8, DNPEP, DNPH1, DNTT, DPH2, DPY19L1, DRC11, DTYMK, DUS3L, DUT, DVL1, DYNC1LI1, DYNLL1, DYNLL2, DYNLT3, E2F6, EAPP,
EARS2, EBNA1BP2, ECM1, ECT2, EDC3, EDF1, EFHD2, EFNB3, EFTUD2, EID1, EIF1AX, EIF1B, EIF2AK4, EIF2B5, EIF2S3, EIF3C, EIF3G, EIF3J, EIF3K, EIF3L, EIF4A3, EIF4E, EIF4G1, EIF4H, EIF5AL1,
EIF5B, EIF6, ELAC1, ELAC2, ELAPOR2, ELAVL1, ELAVL4, ELOVL4, ELOVL5, ELP2, ELP5, EMC8, EMC9, EME2, ENO2, ENPP1, ENSA, ENTR1, EPDR1, EPHB6, ERAL1, ERAP2, ERG28, ERH, ERI2,
ERI3, ESD, ESF1, ETF1, ETFA, ETV5, EXOC5, EZR, FABP5, FAF2, FAM107B, FAM199X, FAM204A, FAM234A, FAM53B, FAR1, FARSB, FASTK, FASTKD4, FBL, FBXO28, FBXO34, FBXO45, FBXO5, FDPS,
FDX1, FECH, FEM1B, FEZ2, FGFR1, FKBP1A, FKBP3, FKBP5, FKBP8, FLII, FLNA, FLNB, FOXN3, FSTL1, FUBP3, FUNDC2, FURIN, FUS, FYTTD1, G3BP2, GABARAP, GABPA, GALNT12, GALNT15, GALNT18,
GALNT2, GANAB, GART, GAS2, GAS7, GATD3, GBE1, GCDH, GCLM, GDI2, GEMIN4, GET1, GET3, GGA2, GGT7, GID8, GIGYF1, GINS3, GLCCI1, GLIPR2, GLO1, GLOD4, GLRX3, GLYAT, GLYR1,
GMEB2, GMFB, GMFG, GNAI2, GNAI3, GNB1, GNG5, GNL1, GNL3, GNPDA1, GOLGA8A, GOLIM4, GOLM1, GOLPH3, GOPC, GOT2, GPATCH4, GPBP1, GPD1L, GPHN, GPN1, GRID1, GRIK5, GRPEL2, GRWD1,
GSE1, GSR, GTF2A2, GTF2F2, GTF2I, GTF3C1, GTF3C2, GTF3C4, GTF3C5, GTF3C6, GTPBP4, GTSE1, GUCD1, GZF1, H2AZ1, H2AZ2, H3-3B, HACD2, HACD3, HADH, HADHA, HADHB, HAT1, HAUS1, HAUS5,
HAUS8, HDAC1, HDAC6, HDDC2, HDGF, HDHD2, HDLBP, HEBP2, HECTD3, HENMT1, HIC2, HIGD1A, HIGD2A, HINT1, HINT3, HJURP, HLA-DOB, HLTF, HMG20A, HMGA2, HMGB1, HMGB2, HMGB3, HMGCR, HMGCS1,
HMGN1, HMGN5, HMMR, HNRNPA0, HNRNPA1, HNRNPA2B1, HNRNPA3, HNRNPD, HNRNPDL, HNRNPH2, HNRNPH3, HNRNPL, HNRNPM, HNRNPR, HNRNPU, HNRNPUL1, HNRNPUL2, HOMER1, HOOK2, HPRT1, HSD17B10, HSD17B12, HSPA14, HSPA4, HSPD1,
HSPE1, HTATIP2, HYAL2, HYAL3, IARS2, ICE2, IDH2, IDH3A, IDH3B, IDI1, IER3IP1, IFI16, IFRD1, IFT80, IGF1R, IGF2BP3, IGF2R, IL26, ILF2, ILF3, ILK, ILKAP, IMMT, IMPA2, IMPDH1,
IMPDH2, INO80B, INTS15, IP6K2, IPMK, IPO11, IPO13, IPO5, IPO7, IREB2, IST1, ITGA6, ITGAE, ITGB1BP1, ITM2C, ITPRID2, IVD, JADE3, JOSD1, JPT1, JPT2, JTB, KANK2, KAT2A, KAT5,
KCNN4, KCTD20, KCTD9, KDELR1, KDELR2, KDM5B, KDM5C, KDSR, KEAP1, KHDRBS1, KHNYN, KHSRP, KIAA1143, KIAA1671, KIF11, KIF14, KIF15, KIF16B, KIF20A, KIF22, KIF23, KIF2C, KIF4A, KIF5B, KLF13,
KLF16, KLHL18, KLHL7, KLK1, KNSTRN, KPNA2, KPNA3, KPNB1, KREMEN1, KRT10, KYAT3, LAMP2, LAMTOR5, LANCL2, LAP3, LAPTM4B, LBR, LDAH, LDHB, LDHD, LDLR, LDLRAP1, LGALS9, LMAN1, LMF2,
LMNB1, LRPPRC, LRRC42, LRRC59, LSM14A, LSM14B, LSM5, LTB4R, LTN1, LTV1, LYAR, LYST, MAD2L1, MAD2L1BP, MAFK, MAGED1, MAGED2, MAGI1, MAGOHB, MAN2C1, MANEAL, MAP1LC3B, MAP2K7, MAP3K1, MAP4K1,
MAP4K5, MAPK1, MAPRE1, MARCHF6, MARCKSL1, MAT2B, MATCAP1, MBD4, MBTD1, MCCC2, MCL1, MCM7, MCMBP, MDH1, MEAF6, MED12, MED24, MED29, MED4, MELK, METAP1, METTL16, METTL17, MEX3A, MFAP1,
MFNG, MGAT5B, MIB1, MICOS10, MICU2, MIMS1, MINK1, MIS18A, MIURF, MKRN1, MLC1, MLH1, MLLT11, MMADHC, MMP15, MMUT, MOB1A, MOB3A, MOCS2, MORF4L1, MORF4L2, MPC2, MPDU1, MPHOSPH10, MPND,
MRFAP1, MRGBP, MRPL12, MRPL18, MRPL3, MRPL30, MRPL35, MRPL39, MRPL41, MRPL47, MRPL53, MRPL9, MRPS16, MRPS2, MRPS21, MRPS26, MRPS27, MRPS35, MRS2, MSANTD3, MSH2, MSL1, MTG2, MTMR4, MTMR6,
MTPN, MTREX, MTSS2, MTX1, MX2, MYBL2, MYCBP, MYEF2, MYH10, MYL12B, MYL6, MZT1, NAA15, NAA50, NACA, NAE1, NAPG, NAT10, NAT14, NBDY, NCAPG, NCAPG2, NCAPH, NCKAP1, NCOA5,
NCS1, NDC1, NDC80, NDFIP1, NDUFA1, NDUFA10, NDUFA13, NDUFA5, NDUFA6, NDUFAB1, NDUFB1, NDUFB2, NDUFB4, NDUFB6, NDUFS2, NDUFS3, NDUFS5, NDUFV2, NEK2, NELFB, NELFCD, NELFE, NEURL4, NFATC4, NFE2L1,
NFIL3, NFU1, NFYB, NGRN, NIFK, NIPSNAP1, NIPSNAP2, NIPSNAP3A, NIT2, NKRF, NLE1, NMD3, NME1, NMT1, NOC2L, NOL7, NOL8, NOLC1, NOP16, NOP56, NPM1, NPM3, NPPC, NPR2, NPRL2,
NPTN, NR1D2, NR3C1, NRAS, NRBP1, NRDC, NREP, NRN1, NSFL1C, NSMCE1, NSUN2, NT5C2, NT5C3A, NUBP2, NUCKS1, NUDC, NUDCD3, NUDT11, NUDT19, NUDT21, NUDT5, NUFIP1, NUP133, NUP155, NUP188,
NUP205, NUP54, NUP88, NUP93, NUSAP1, OGFR, OIP5, OPN3, ORC5, OSBPL7, OSER1, OXA1L, OXCT1, OXSR1, PABIR2, PAF1, PAIP1, PAIP2, PALS2, PARK7, PARP1, PARP4, PBDC1, PBK, PBX2,
PCBP1, PCBP3, PCCB, PCED1A, PCGF5, PCIF1, PCLAF, PCMT1, PCMTD2, PCOLCE2, PCYOX1, PDAP1, PDCD6IP, PDCL3, PDE3B, PDGFC, PDIA3, PDIK1L, PDRG1, PEBP1, PEF1, PELI1, PELP1, PEX19, PEX5,
PEX6, PFAS, PFDN1, PFDN2, PFDN6, PFKFB2, PFKL, PGAM4, PGAP2, PGM2, PGRMC1, PGRMC2, PHF10, PHF20, PHF5A, PHF6, PHYH, PIAS3, PIF1, PIGA, PIGS, PIGW, PIK3C3, PIK3CB, PIK3IP1,
PIK3R3, PIK3R4, PIN4, PITPNA, PITPNB, PKM, PKMYT1, PKN2, PLAG1, PLBD2, PLCB1, PLCH1, PLEKHG1, PLIN3, PLIN4, PLK1, PLS1, PLXNB1, PLXND1, POC1A, POLDIP2, POLDIP3, POLR1A, POLR1B, POLR1F,
POLR2F, POLR2K, PON2, PPA1, PPDPF, PPFIA3, PPIL1, PPIP5K1, PPM1G, PPM1L, PPP1CB, PPP1R21, PPP1R7, PPP2CA, PPP2R1A, PPP2R1B, PPP2R5A, PPP2R5C, PPP3CB, PPP3R1, PPP6C, PPT1, PRAG1, PRC1, PRDX1,
PRDX2, PRDX3, PRDX5, PRELID3B, PREPL, PRKAR1A, PRKCD, PRKCI, PRMT1, PRMT3, PRMT5, PRMT6, PRMT7, PRNP, PRPF19, PRPF31, PRPF38B, PRPF6, PRPF8, PRPS2, PRPSAP2, PRR14, PSMA1, PSMA2, PSMA3,
PSMA4, PSMA5, PSMA6, PSMA7, PSMB1, PSMB2, PSMB3, PSMB5, PSMB6, PSMB7, PSMB8, PSMC2, PSMC3, PSMC4, PSMC6, PSMD1, PSMD10, PSMD11, PSMD12, PSMD14, PSMD2, PSMD3, PSMD7, PSMD8, PSME1,
PSME3, PSME3IP1, PSME4, PTBP3, PTCD3, PTMS, PTPMT1, PTPN1, PTPN11, PTPN12, PTPRU, PTTG1, PTTG1IP, PUDP, PURB, PVRIG, QARS1, QSOX2, RAB10, RAB11A, RAB14, RAB33B, RAB40C, RAB43, RAB5C,
RABL3, RABL6, RAD23B, RAD51, RAD54L, RAI1, RALA, RANBP1, RANBP3, RANGAP1, RAP1A, RARS1, RASSF1, RBFOX2, RBM3, RBM8A, RBMX2, RBX1, RCAN1, RCC1, RCC1L, RCC2, RCCD1, RCOR1, RCSD1,
RDH11, RDX, RELCH, REPS1, RER1, RFC3, RFFL, RGPD1, RGS19, RHOA, RIMOC1, RING1, RIOK1, RMI1, RMND5A, RMP64, RNASE1, RNASE3, RNASE7, RNASEH1, RNASEH2A, RNF103-CHMP3, RNF138, RNF181, RNF7,
RNFT1, RNMT, ROCK1, RORB, RPA3, RPIA, RPL10A, RPL12, RPL14, RPL17-C18orf32, RPL21, RPL22, RPL27A, RPL31, RPL35A, RPL36, RPL36A, RPL41, RPN1, RPRD1A, RPS13, RPS18, RPS21, RPS23, RPS24,
RPS25, RPS27A, RPS29, RPS5, RPS7, RPS8, RPS9, RRAD, RRAGA, RRM1, RRN3, RRP12, RRP1B, RSAD1, RSL1D1, RSL24D1, RTCB, RTF1, RTF2, RUFY1, RUMY2, RUSF1, RUVBL1, RUVBL2, S100A10,
S100A6, SAAL1, SACK1D, SALL2, SAMM50, SAMTOR, SAP18, SARS2, SCAMP1, SCAMP2, SCGB1D1, SCPEP1, SDC4, SDHA, SDHB, SDHC, SDHD, SEC11C, SEC14L3, SEC23A, SEC23B, SEC62, SEC63, SEH1L, SELENOF,
SELENOI, SELENON, SELENOT, SEPHS1, SEPSECS, SEPTIN11, SEPTIN7, SERBP1, SERF2, SET, SF1, SF3A3, SF3B2, SF3B4, SF3B6, SFMBT1, SFRP5, SFT2D1, SFXN4, SGO2, SGTA, SH2D1A, SH3BGRL, SHCBP1, SHMT1,
SHQ1, SIKE1, SIRT1, SKIC8, SLC16A1, SLC19A1, SLC25A10, SLC25A11, SLC25A13, SLC25A17, SLC25A21, SLC25A3, SLC25A39, SLC25A5, SLC27A2, SLC29A1, SLC35F2, SLC38A5, SLC39A1, SLC39A7, SLC43A2, SLC5A6, SLC66A2, SLC6A20, SLC6A6,
SLC71A2, SLC9A7, SLC9A8, SLCO4A1, SLX4, SLX9, SMAD3, SMAD4, SMAD5, SMARCA2, SMARCA4, SMARCB1, SMARCC1, SMC1A, SMC3, SMC4, SMIM26, SMPD4, SNAP23, SNAPIN, SND1, SNRNP40, SNRPA1, SNRPB, SNRPB2,
SNRPC, SNRPD2, SNRPE, SNU13, SNX1, SNX10, SNX12, SNX17, SNX4, SNX5, SNX6, SOAT2, SOD1, SPAG5, SPAG9, SPATC1L, SPC25, SPCS1, SPCS2, SPDL1, SPIN4, SPIRE1, SPOUT1, SPPL2B, SPRED2,
SPRY4, SREBF2, SRGN, SRI, SRP14, SRP68, SRP9, SRPK1, SRPK2, SRRT, SRSF1, SRSF3, SRSF7, SRSF9, SS18L2, SSBP1, SSBP2, SSNA1, SSRP1, ST13, STAC, STARD7, STAU1, STK32B, STMP1,
STX16, SUB1, SUCLA2, SUCLG1, SUCLG2, SUMF2, SUMO2, SUPT16H, SUPT20H, SUPT5H, SURF6, SUV39H1, SYCP2, SYPL1, SZRD1, TACC3, TAF15, TAGLN2, TALDO1, TARDBP, TASP1, TBC1D23, TBCA, TBX18, TCEAL4,
TCEAL9, TCF7L1, TCP1, TDG, TDP2, TDRKH, TENT5C, TERF2, TERT, TFAM, TFB2M, TFDP2, TFIP11, THAP11, THEMIS, THOC7, THOP1, TIA1, TIAL1, TICRR, TIMM17A, TIMM21, TIMM23, TIMM44, TIMM50,
TIMM9, TIMP2, TK1, TKT, TM9SF2, TM9SF3, TMCO4, TMED1, TMED10, TMED2, TMED9, TMEM115, TMEM147, TMEM14C, TMEM158, TMEM167A, TMEM167B, TMEM183A, TMEM205, TMEM230, TMEM245, TMEM256, TMEM271, TMEM38B, TMEM50A,
TMEM63B, TMEM70, TMEM87A, TMOD3, TMSB15B, TMX1, TMX3, TMX4, TNFRSF21, TNKS2, TNPO2, TNPO3, TOB1, TOMM20, TOMM22, TOMM40, TOMM7, TOP1, TOP2B, TP53BP2, TP53RK, TPD52, TPD52L2, TPI1, TPRG1L,
TPX2, TRAF7, TRAK1, TRAM2, TRAPPC1, TRAPPC2L, TRAPPC3, TRAPPC8, TRIM44, TRMT10C, TRMT2A, TRMT6, TRMU, TRPV2, TRPV6, TSC22D3, TSHZ1, TSHZ3, TSLIG3A, TSLIG3B, TSNAX, TSR1, TSR2, TTC24, TTC31,
TTC32, TTC4, TTC7A, TTI1, TTK, TTLL12, TUBB4B, TUBB6, TUBG1, TUBGCP6, TUFM, TUSC2, TWF1, TWSG1, TXLNG, TXN2, TXNDC5, TXNL1, TXNRD1, TYMS, U2AF1, UBA1, UBA2, UBE2C, UBE2D2,
UBE2E1, UBE2E3, UBE2J1, UBE2J2, UBE2M, UBE2O, UBE2T, UBE2V1, UBE2V2, UBE2Z, UBE3C, UBL3, UBL4A, UBP1, UBQLN1, UBQLN2, UBTD2, UBXN11, UCHL3, UCP2, UFC1, UFL1, UFSP2, UHRF1, UMPS,
UNC45A, UNC50, UPF3A, UQCRC1, UQCRC2, UQCRH, URM1, USF2, USP1, USP14, USP22, USP25, USP39, USP5, UTP11, UTP18, VAMP2, VAPA, VAPB, VARS2, VCP, VDAC1, VDAC2, VDAC3, VKORC1,
VOPP1, VPS26A, VPS26B, VTA1, WASF3, WBP1, WDCP, WDR35, WDR4, WDR41, WDR43, WDR46, WDR48, WDR6, WDR77, WDR82, WDR90, WIPI2, XPO1, XRCC5, XRCC6, XRN2, YBX1, YIF1B, YME1L1,
YTHDF1, YWHAB, YWHAE, YWHAG, YWHAQ, ZBED3, ZBTB45, ZBTB9, ZC3H11A, ZC3H15, ZC3H18, ZC3HAV1L, ZCCHC3, ZDHHC13, ZDHHC17, ZDHHC18, ZDHHC21, ZDHHC4, ZFPM1, ZMAT2, ZMYND19, ZNF146, ZNF23, ZNF24, ZNF358,
ZNF423, ZNF488, ZNF512B, ZNF689, ZNF697, ZNHIT3, ZSCAN16, ZSWIM6, ZWILCH, ZYG11B

Down-regulated or lower (420):
ABCC9, ACOT9, ACSS2, ADAM19, ADAM32, ADAMTS1, ADAMTS10, ADAMTSL3, ADGRA3, ADGRG1, ADGRG5, ADM2, AFF2, AFF3, AFG2A, AGO2, AHI1, AKAP5, ALDH2, ALPK1, ALS2, AMPD3, AMPH, ANKFN1, ANKRD33B,
ANKRD36, ANKRD36C, ANKRD44, ANO5, APOBEC3C, APOBEC3F, APOBEC3H, APOL6, ARAP2, ARHGAP31, ARHGEF12, ARHGEF3, ARID5B, ARL17B, ARRB1, ARSG, ATF7IP2, ATL3, ATP10D, ATP8A1, ATP8B1, ATXN1, ATXN2, B4GALNT2, BATF3,
BAZ2B, BCAT1, BCL2, BHLHE40, BLOC1S6, C1QTNF3, C2CD3, C5, CACNB2, CASP10, CC2D2A, CCDC125, CCDC146, CCDC15, CCDC7, CD226, CD244, CD70, CDKN2B, CDPF1, CFAP97D1, CFLAR, CHRDL1, CLEC17A, CLEC2D,
CLIP4, CLSTN1, CNN2, CNOT6, CR2, CREB3L2, CSKMT, CSPP1, CTHRC1, CTSH, CYSLTR1, CYTH1, DAPK2, DCAF16, DCHS1, DDB2, DMD, DNHD1, DOCK7, DOCK9, DPF3, DPP4, DPYD, DRAXIN, DUSP6,
EEPD1, EGR1, ELOA2, EMP2, ENTPD4, EPAS1, EPB41L2, EPN2, EPSTI1, ERBB3, ERN1, ERVW-1, ESRP2, ETS2, F2R, FAM149A, FAM228B, FAM241A, FASN, FAXDC2, FBXW8, FHIT, FLT1, FNIP1, FRK,
FRMD4A, FYCO1, FZD6, GAB2, GAB3, GABRA5, GADD45B, GALNT6, GASK1A, GBP1, GBP4, GCNT1, GDF11, GIMAP1, GIMAP1-GIMAP5, GIMAP5, GIMAP6, GIMAP7, GIMAP8, GJA1, GNAI1, GNG2, GPR65, GSDMB, H1-2,
HACE1, HAVCR2, HECA, HELB, HEMK1, HERC6, HHIP, HID1, HLA-B, HLA-DQA1, HMBOX1, HVCN1, ICOS, IER5, IFTAP, IL16, IL22RA1, INTU, IQCN, IRF1, ITGA1, ITGA2, ITGAL, ITPR1, ITPR2,
JAKMIP1, JAKMIP2, JDP2, KCNAB1, KCNK1, KCNMB1, KCTD4, KIAA1328, KLHL6, KMT2A, KMT2C, L3MBTL1, LAMB1, LCP2, LMO2, LONP1, LOXL4, LPAR3, LRRC2, LRRC37A2, LRRK1, LSP1, LY9, LZTS1, MAN1A1,
MANBA, MAP2K6, MBD5, MCF2L2, MDFIC, MDM2, MDM4, MED12L, MED13L, MFHAS1, MICAL3, MLYCD, MON2, MORC4, MTNR1A, MYBL1, MYLK3, MYO18B, MYT1L, NABP1, NAIP, NBEA, NBEAL1, NBPF10, NCAPG,
NDFIP2, NEB, NEDD4, NEDD9, NEK5, NFATC2, NFILZ, NID2, NIPAL4, NKAIN3, NME9, NMNAT3, NOPCHAP1, NOSTRIN, NOTCH2NLC, NPIPB13, NPIPB2, NPIPB5, NPIPB7, OAS1, OAS2, OAS3, OPHN1, OPTN, OR14J1,
OR2M3, OR4F17, OR6A2, OR6C74, OR7C1, ORC6, P2RY14, PABPC4L, PAG1, PAWR, PCDHA4, PCDHA6, PCDHB3, PCNX2, PDK2, PDLIM5, PECAM1, PEX5L, PHACTR3, PIK3C2B, PIK3R5, PITPNC1, PLEKHA5, PLEKHH2, PLEKHM1,
PLGLB1, PLPP6, PNMA2, PODN, POLR2J3, POU5F2, PPFIBP1, PRDM8, PREX1, PRKCB, PRRG4, PRSS21, PRUNE2, PSG2, PYHIN1, RAB11FIP1, RAB44, RASGRP1, RASSF2, RASSF9, RCBTB2, RDH10, RDH13, RETREG1, RGPD2,
RGPD3, RGPD5, RGS3, RHEX, RHOBTB1, RILPL1, RNF130, RNF144A, RNF150, RNF157, RNF213, RNFT2, RORA, RPAP2, RPS6KA5, S1PR1, SAMSN1, SCART1, SCGB3A1, SCML1, SCN3A, SCN7A, SCN9A, SCUBE3, SEC31B,
SERINC5, SGK1, SHISA2, SIGLEC6, SKAP1, SLAMF6, SLC18A2, SLC22A23, SLC22A5, SLC35E3, SLC35F5, SLC5A3, SLC6A20, SLC7A11, SLFN12L, SLFN13, SNAP25, SNTB1, SNX19, SORL1, SPDYE16, SPON1, SPRY1, SRY, ST3GAL1,
STAT4, STAT5A, STK17B, STON2, SYNE2, SYNE3, SYT1, TAFA2, TAS2R4, TBC1D4, TBC1D8B, TBC1D9, TC2N, TCIRG1, TESPA1, TFPI, TMEM132D, TMEM26, TMEM65, TNFSF10, TNRC6B, TOGARAM2, TP53INP1, TPST2, TRAF5,
TRARG1, TREML2, TRIM5, TRNT1, TRPM3, TSHR, TSPYL5, TXNIP, TYW1B, UNC80, USP44, USP9Y, UTRN, UTY, VAMP1, VAV3, VCAN, VEGFC, VPS13C, VSIR, WDPCP, WNT8B, WTIP, XPNPEP2, XRCC2,
ZBED2, ZBTB25, ZC3H6, ZCCHC14, ZMAT3, ZNF124, ZNF154, ZNF215, ZNF26, ZNF418, ZNF460, ZNF528, ZNF555, ZNF66, ZNF704, ZNF718, ZNF808, ZNF827, ZNF90, ZNF91
